Gene list: Markers Of Substantia Nigra, Pars Reticulata In Mesencephalon PMID22996553
Species: Mus musculus
Database: Enrichr library HDSigDB Mouse 2021
Study: PMID:22996553
Set type: gene signatures collected for Huntington's disease research
Resource: https://www.hdinhd.org/

Genes (75):
- Arhgap15 (Rho GTPase activating protein 15)
- Cd68 (CD68 antigen)
- Alox5ap (arachidonate 5-lipoxygenase activating protein)
- Evi2 (ecotropic viral integration site 2)
- Apoc2l (apolipoprotein C2 like)
- Dus1l (dihydrouridine synthase 1 like)
- Mogat2 (monoacylglycerol O-acyltransferase 2)
- C1qa (complement component 1, q subcomponent, alpha polypeptide)
- Fap (fibroblast activation protein)
- P2ry13 (purinergic receptor P2Y, G-protein coupled 13)
- Cybb (cytochrome b-245, beta polypeptide)
- Fam25a (family with sequence similarity 25, member A)
- Lst1 (leukocyte specific transcript 1)
- Esm1 (endothelial cell-specific molecule 1)
- Sbspon (somatomedin B and thrombospondin, type 1 domain containing)
- Olr1 (oxidized low density lipoprotein (lectin-like) receptor 1)
- Milr1 (mast cell immunoglobulin like receptor 1)
- Lcp2 (lymphocyte cytosolic protein 2)
- Itgax (integrin alpha X)
- Myo1f (myosin IF)
- Ms4a7 (membrane-spanning 4-domains, subfamily A, member 7)
- Pycard (PYD and CARD domain containing)
- Cd74 (CD74 antigen (invariant polypeptide of major histocompatibility complex, class II antigen-associated))
- Ly86 (lymphocyte antigen 86)
- Helb (helicase (DNA) B)
- Ccl2 (C-C motif chemokine ligand 2)
- Wdfy4 (WD repeat and FYVE domain containing 4)
- Itgb2l (integrin beta 2-like)
- Csf1r (colony stimulating factor 1 receptor)
- C1qb (complement component 1, q subcomponent, beta polypeptide)
- Havcr2 (hepatitis A virus cellular receptor 2)
- Pfpl (pore forming protein-like)
- Ptprc (protein tyrosine phosphatase receptor type C)
- Fgl2 (fibrinogen-like protein 2)
- Apoc1 (apolipoprotein C-I)
- Plbd1 (phospholipase B domain containing 1)
- Clec9a (C-type lectin domain family 9, member a)
- Rrad (Ras-related associated with diabetes)
- Ch25h (cholesterol 25-hydroxylase)
- Apbb1ip (amyloid beta precursor protein binding family B member 1 interacting protein)
- Aif1 (allograft inflammatory factor 1)
- Rgs10 (regulator of G-protein signalling 10)
- Lat2 (linker for activation of T cells family, member 2)
- Cd69 (CD69 antigen)
- Ifi30 (interferon gamma inducible protein 30)
- Cd86 (CD86 antigen)
- Cd52 (CD52 antigen)
- Hk2 (hexokinase 2)
- Alox5 (arachidonate 5-lipoxygenase)
- Tfec (transcription factor EC)
- Cd84 (CD84 antigen)
- Arhgdib (Rho, GDP dissociation inhibitor beta)
- Cytl1 (cytokine-like 1)
- Aoah (acyloxyacyl hydrolase)
- Cfd (complement factor D)
- Ppp1r1a (protein phosphatase 1, regulatory inhibitor subunit 1A)
- Pip5kl1 (phosphatidylinositol-4-phosphate 5-kinase-like 1)
- Cd53 (CD53 antigen)
- Ccr1 (C-C motif chemokine receptor 1)
- Hoxd9 (homeobox D9)
- P2ry12 (purinergic receptor P2Y, G-protein coupled 12)
- Chp2 (calcineurin-like EF hand protein 2)
- Hcst (hematopoietic cell signal transducer)
- Azgp1 (alpha-2-glycoprotein 1, zinc)
- Tyrobp (TYRO protein tyrosine kinase binding protein)
- C3 (complement component 3)
- Guca2b (guanylate cyclase activator 2b)
- Samsn1 (SAM domain, SH3 domain and nuclear localization signals, 1)
- Ptafr (platelet-activating factor receptor)
- Adamts19 (ADAM metallopeptidase with thrombospondin type 1 motif 19)
- Fcgr2b (Fc receptor, IgG, low affinity IIb)
- Lyn (Lyn proto-oncogene, Src family tyrosine kinase)
- Gpr183 (G protein-coupled receptor 183)
- Dock8 (dedicator of cytokinesis 8)
- Scin (scinderin)
